BRD2
Homo sapiens, CM4AI KOLF21J CRISPRi Gene Perturbation Atlas, Harmonizome

Up-regulated genes (255):
ABCC12, ABHD15, ACIN1, ACTR3C, AGO3, AHSG, AKAIN1, ALG12, ANHX, ANKRD26, ANXA2R, APAF1, APBB3, ARF4, ARL13A, ASAH2, ASB9, ASPHD1, ATP5PD, BCL2A1, BIN2, BORA, BTNL2, C20orf202, C2orf66,
CABCOCO1, CAMK2B, CASQ2, CATIP, CBLIF, CCDC9B, CD28, CDH26, CDK11A, CDS2, CDSN, CEMIP, CENPH, CEP295NL, CERKL, CFAP299, CHADL, CHI3L1, CHTF8, CIMIP3, CITED1, CLDN16, CLDN9, CLEC9A, CLIC3,
CLPSL1, CLSTN2, CMPK2, CNBD2, CNTNAP4, COL9A2, COQ9, COX6A2, CPSF4, CRIPTO, CRYBA1, DKK1, DNAH5, DNASE1L2, DOK2, DRC7, EDDM3A, EPHA5, EPN1, EPO, ERICH6, ERMARD, ERMN, ETV2, EXOC1L,
F11, FAAP24, FAM90A11, FBXO40, FER1L6, FGF9, FIBIN, FITM1, FNDC9, FPR3, FRG1, FUNDC2, G6PC1, GABRR2, GBP4, GDPD5, GFI1B, GGACT, GJB1, GLT6D1, GNG13, GPR146, GREP1, GRM4, GSTA1,
GSTM5, GSTO2, GSTT2, GSTT4, H4C14, HAS1, HBA2, HERC2, HIF1AN, HK3, HLA-DQB2, HMGCS2, HOOK2, HORMAD1, HSPA13, HTATIP2, HTR6, IHO1, IL22RA1, IL2RA, IL37, IMMP1L, ITGA8, KAT5, KCNN4,
KCNQ1, KCNS1, KLHL28, KLHL41, KLRC1, KLRF2, KY, LDHC, LHX9, LPAR5, LRRC53, LRRC61, LST1, MAD2L1, MDFIC, MEOX1, MFSD2A, MPP4, MRFAP1, MTERF1, MTHFR, MTTP, MUC1, MUCL1, MYL3,
NAB1, NAPSA, NCKAP1L, NCOR2, NDFIP2, NELFB, NEU4, NEUROG3, NFIA, NIPSNAP3B, NLGN2, NLRP10, NOD2, NPIPA7, NTN5, NTSR1, NUCKS1, NUDT16L1, NUDT18, NXPH3, NYX, OR14A2, OR2A25, OR52H1, OR5A1,
OTOS, OXT, P2RX1, PCDH12, PDC, PDE7B, PDZD4, PFKFB1, PGLYRP2, PGM5, PHTF2, PNMA5, PPP1R1A, PPP1R27, PRDM7, PRG4, PRKCH, PRSS23, PSMD11, PSPN, PTGDR, PTPRC, PTPRQ, RAPGEF6, REC114,
RHBDD1, RHOJ, RIMBP2, RPL21, RPS16, RPS27A, RPS9, SASH1, SAXO4, SDR9C7, SERPINA11, SIAH3, SIRT5, SIX2, SLC17A7, SLC28A3, SLC2A2, SLC2A5, SLC35G5, SLC38A3, SLC6A12, SMAD7, SMIM43, SNX18, SPDYE11,
SPINK13, SPINK4, SRI, SST, STEAP1, SUN3, TMEM132C, TMEM132E, TNNT2, TOP2B, TRIL, TRIM54, TSEN15, TTC24, TXLNB, TYRP1, UBA52, UGT1A8, UQCRQ, VAMP2, VAV1, VIT, VN1R1, VSIG10L2, XCL1,
ZAR1, ZBTB34, ZC3H12D, ZNF416, ZNF467
